FGFR3 knockdown 96h A375
Homo sapiens, Enrichr library L1000 Kinase and GPCR Perturbations

Set type: genes differentially expressed after knockdown, knockout, mutation or overexpression of the named gene
Resource: https://clue.io/

Up-regulated or higher (300):
ABTB2, ACOT11, ACOX3, ACTL7B, ACVR2A, ADARB2, ADCY9, ADGRG3, ADRA1A, AFG2B, AGO4, AHCYL2, AKAP13, ANAPC2, ANKMY1, AP4E1, AP5Z1, APBA1, ARFGEF2, ARHGAP1, ARL4D, ATG2A, ATXN7L1, B3GALT4, B3GALT5,
BAZ2A, BBS9, BCL2, BICRA, BLCAP, BPESC1, BRD9, BTG4, BTK, BTRC, C19orf73, C1QTNF1, C5AR2, CA5B, CAPN10, CCDC121, CCDC85B, CD226, CDK20, CDKL3, CEBPA, CEP104, CEP250, CFAP44, CHRNA10,
CIITA, CLEC4M, CNNM4, COQ8B, COX8A, CSF2, CSNK1D, CTF1, CTNS, CUL7, CUTA, DBH, DECR1, DLG2, DNAH17, DNAI4, DNAJC28, DOCK5, DOP1A, DPM3, DXO, DYRK1B, EFCAB6, EML3, ENOX2,
EPM2A, EPS15L1, ERC1, ESS2, EXOC7, FAAH, FAM106A, FAM163A, FAM204A, FAM90A1, FCGR1A, FKBPL, FN3K, FOSL2, FOXO4, FSHB, GABPB1-IT1, GALE, GATA3, GBX1, GH1, GH2, GOLGA1, GOSR2, GPATCH2L,
GPER1, GPR85, GRIP1, GRTP1, GUCY1A2, GUCY2D, HCG4, HCG4B, HEXA-AS1, HMHB1, ID2B, IDS, IFNA2, IFNA6, IQCE, IRGQ, KCTD13, KDM6B, KDM8, KEAP1, KIAA0586, KIF17, KIF26B, KLF17P1, KLHL26,
KLHL35, KPNA5, L3MBTL1, LCOR, LINC00588, LINC02249, LOC100287483, LOC92249, LPAR2, LPCAT3, LRRC41, LY6G5C, LY6G6E, MAP2K3, MAPK11, MAPK14, MAPK7, MAPKBP1, MAST2, MAU2, MEAK7, MED14, MEF2D, MINAR1, MPIG6B,
MRPS12, MRPS18C, MTHFD2, MTM1, MUM1, MYCBP, MZF1, NCOR1, NDUFAF5, NENF, NEU2, NEUROG3, NFKBIA, NFKBIB, NFYC, NHERF4, NIPAL3, NPHP1, NPPC, NR3C1, NTNG1, NUDCD3, NUMB, OCRL, OR7C1,
OR7E156P, OSGIN2, PACC1, PAPPA2, PCBD1, PDX1, PEX11A, PHEX, PHF14, PIK3CD, PIWIL1, PKDREJ, PNLIPRP2, POLR2A, PPP2R5A, PPP4R3B, PPP4R4, PRO2964, PRPH2, PSG11, PSMD9, PTPN21, PUF60, PURG, RAB30,
RAB40A, RALGPS1, RAP1GAP, RASAL2, RBM34, RBM48, RER1, RFPL1, RHOV, RHPN1-AS1, RIMS3, RMC1, RMND5A, RNF17, RNF40, RORB, RPL23A, RPS23, RPS28, SEC22A, SEMA3D, SETDB1, SIK2, SIN3B, SLC25A17,
SLC35D1, SLC35F5, SLC39A9, SLC48A1, SLC6A2, SLC9A1, SLC9A7, SMG6, SNHG20, SOCS3, SP2, SPATA2, SPATA31C2, SPATA7, SPIDR, SPTLC2, SQOR, STAM2, SUGP1, SUPT7L, SZT2, TAAR2, TAC3, TAF13, TAF1C,
TCF25, TCL6, TECPR2, TLE4, TMEM127, TMEM94, TMLHE, TMUB2, TNFRSF4, TNR, TOMM70, TRAF3IP2, TRGV5, TRPC5, TTLL5, TUBBP5, UBXN1, UPF1, VIPAS39, VPS13B, VPS16, VPS41, WDTC1, WNT2B, WRNIP1,
XYLB, ZBTB6, ZER1, ZFTRAF1, ZFYVE9, ZIC4, ZKSCAN5, ZNF154, ZNF225, ZNF280A, ZNF280B, ZNF460, ZNF471, ZNF484, ZNF510, ZNF571, ZNF576, ZNF580, ZNF613, ZNF614, ZNF696, ZNF75D, ZNF780B, ZNF79, ZZEF1

Down-regulated or lower (300):
ABCB6, ABCB8, ABCG4, ABI2, ABI3BP, ACOT9, ACSM1, ADAMTS20, ADCY10, ADRA1B, ADRB1, AGTR2, ALDH1L1, ALDOAP2, ALLC, AMOT, ANAPC1, ANKRD34C, ANP32CP, ANXA2, APOE, APOL5, AQP7, ARHGEF15, ARIH2,
ASB4, ASIC2, ASIC4, ATAD5, ATF7IP, ATP2B2, ATP2B3, ATP6V0B, BIRC5, BNIP3, BUB1, C10orf95, CACNA1F, CACNB1, CAT, CCDC144A, CCDC33, CCL16, CCT8, CCZ1, CD33, CDC6, CDH8, CDKL5, CDON,
CEP295, CFAP70, CFAP74, CFL1, CHAF1A, CHAT, CHRM2, CHRNA2, CINP, COLQ, CPNE6, CPSF6, CRHR1, CRHR2, CSK, CYP3A7, DAGLA, DBF4B, DCAF15, DCC, DDR1-DT, DHX15, DIAPH2, DIAPH2-AS1, DIPK2B,
DKFZP434A062, DLC1, DLGAP1, DNAJC8, DONSON, DRAP1, DSCC1, EDA, EEF1A1, EEF1G, ESPN, F2RL3, FAABTP, FAM66D, FANCA, FASTKD2, FDPS, FGF20, FOXN3-AS2, FRAS1, FRMPD4, FSHR, FTL, GAD2, GALR1,
GDF10, GEMIN2, GLRA2, GNG3, GOLGA2P5, GOLGA8G, GON4L, GPR31, GPR32, GRM1, GRM8, GSN-AS1, GTSE1, GUCA1B, H6PD, HABP4, HECW1, HIF1A, HJURP, HMGB1, HNRNPH1, HNRNPR, HR, HTR6, IFNA4,
IFNA7, IFT38, IGHA1, IGHG1, IL12A, IL27RA, IMPG2, INSIG1, ITSN1, JPH3, KALRN, KCND1, KCNH6, KIAA0509, KIAA1654, KIR3DX1, KLK15, KRT31, KRT35, KRT36, KRT37, KRT83, KRTAP2-4, KSR1, LARP7,
LBX1, LHX5, LINC00474, LOC100129648, LOC729164, LPAR3, LPAR4, LRRC37BP1, LRRC40, LZTS1, MAGEC3, MAP3K10, MAPK4, MC2R, METTL5, MMP27, MYCNOS, MYEF2, MYO7B, MYOZ3, NCAPH2, NCR2, NECTIN1, NEUROD4, NEUROD6,
NGF, NIN, NOX3, NPAT, NRXN1, NRXN3, NUDT7, NUP54, ONECUT1, ONECUT2, OPRM1, OR12D3, OR1A1, OR2B6, OR3A1, OR3A2, ORC6, PAICS, PARPBP, PAX7, PCDHA2, PCDHGB6, PDE3B, PFKFB1, PFKFB4,
PGP, PHAF1, PHC3, PHF24, PHLDB1, PLA2G3, PLK4, POLG, POU3F1, POU6F1, PPIAL4A, PRKN, PRODH2, PRRG3, PRX, PRY, PTCH2, PVT1, PXN, RBMY2FP, RBP3, REM1, REST, RFWD3, RGR,
RPL15, RPL18, RPL24, RPL30, RPL32, RPL35A, RPL5, RPL9, RPLP0, RPS10, RPS24, RPS27A, RPS29, RPS3A, RPS6, RRH, RRP1, SBNO1, SCN11A, SHH, SIGLEC8, SLC12A4, SLC1A7, SLC25A16, SLC34A1,
SLC5A2, SLCO5A1, SMAD4, SMAD9, SMC4, SNTB2, SOX1, SOX18, SPAG7, SRP72, SSBP1, SSX3, SSX7, ST3GAL2, ST8SIA2, SUV39H1, SUZ12, SVEP1, SYCP1, TACR1, TAS2R4, TAS2R8, TCF3, TIMELESS, TMEM143,
TMEM151B, TMEM209, TMPO, TNFRSF8, TNXB, TOP2A, TP63, TPSG1, TPT1, TRPM3, TSPY1, TUB, UBE2C, UCHL5, UCP3, USP33, USP49, VAC14, WDHD1, YES1, ZDHHC17, ZNF22, ZNF440, ZNF442, ZNF821
